# schizophrenia DOID-5419 human GSE17612 sample 852

Organism: Homo sapiens
Source: Enrichr library Disease Perturbations from GEO
Set type: genes differentially expressed in disease samples or models against controls
Resource: http://www.ncbi.nlm.nih.gov/geo/

Up-regulated or higher (332):
ABHD17A, ABLIM1, AGAP1, AHSA1, AKAP12, ANKRD37, ANP32B, APLP1, APOD, ARHGAP21, ARL6IP1, ATP6V1B2, ATP6V1F, ATP8B1, B2M, BAG3, BCL6, BEX3, BIN1, BLCAP, BMI1, BNIP3, BSCL2, C1orf198, C1QA,
C1QB, C1QC, C3, C4A, CA11, CALB2, CALCOCO1, CALM1, CALM2, CAMK2N1, CAMKK2, CASC3, CBLN2, CBX7, CCNI, CD74, CDH10, CEBPB, CEBPD, CHN1, CHORDC1, CLSTN1, CLU, CNTN3, COX6C,
COX7A2L, COX7C, CPE, CSF1R, CSRP1, CTNNA2, CYFIP1, CYFIP2, CYP46A1, DDIT4, DDN, DDX5, DEFA3, DENND5A, DHX15, DNAJA1, DNAJB1, DNAJB2, DYNC1LI2, DYNLL1, EEF1A1, EEF1A1P9, EEF1A2, EEF1B2, EEF1G,
EFR3A, ENO1, ENO2, EPDR1, FAIM2, FAM13B, FAR2P2, FAU, FBXL16, FCGR1CP, FCGR3A, FOXG1, FTL, FXYD6, GAP43, GAS6, GFAP, GGCT, GJA1, GPX1, GSTM1, GSTM2, GSTM3, GTF2IP1, H2AC6,
H2AZ1, HAMP, HBB, HCLS1, HERC2P9, HILPDA, HLA-C, HLA-DPA1, HLA-DRA, HLA-DRB1, HLA-DRB5, HMGN3, HNRNPA1, HNRNPA1P10, HP1BP3, HPCAL4, HS3ST4, HSP90AA1, HSP90AB1, HSPA1A, HSPA1B, HSPB1, HSPE1, HSPH1, HUWE1,
ID2, ID3, IFIT1, IFITM1, IFITM3, IFNGR2, IRF2BPL, IRS2, ITM2B, JPH4, JUND, KCTD12, KIAA0930, KIF3C, KIF5B, KLHL2, LAPTM5, LDHA, LINC01002, LOC100286909, LOC100505584, LOC100509635, LOC285812, LOC346887, LOC728825,
LRRC3B, LTAP1, LY6H, MAP2, MAPK3, MAT2A, MIF, MIR100HG, MORF4L1, MT-CO1, MT1E, MT1F, MT1G, MT1H, MT1HL1, MT1M, MT1X, MT2A, MXI1, MYL6, NACA, NDRG1, NFKBIA, NGRN, NISCH,
NSA2, NUCLEOLIN, OAZ1, OLIG1, PCBP1, PDXP, PDZD4, PEA15, PEG10, PFKFB3, PFKP, PFN1, PHACTR3, PIK3C2B, PILRB, PIP5K1C, PKD1P1, PKIA, PKM, PNMA1, PNMA8A, PNRC1, PODXL, PPM1K, PPP1CC,
PPP1R16B, PRICKLE2, PRKCB, PRPF8, PSD3, PSMC5, PTGES3, PTMA, PTMAP5, PTPRK, PTTG1IP, RACK1, RALGDS, RBX1, RELN, RGPD8, RGS2, RIMS3, RNASET2, RPL13, RPL13A, RPL13AP6, RPL17, RPL21, RPL22,
RPL23, RPL23A, RPL24, RPL26, RPL28, RPL3, RPL30, RPL31, RPL32, RPL34, RPL35, RPL36, RPL36A, RPL37, RPL37A, RPL39, RPL4, RPL5, RPL6, RPL7, RPL7A, RPL8, RPL9, RPLP0, RPLP1,
RPLP2, RPS11, RPS12, RPS13, RPS15, RPS16, RPS17, RPS19, RPS2, RPS21, RPS23, RPS26, RPS27A, RPS28, RPS29, RPS3, RPS3A, RPS4X, RPS5, RPS6, RPS7, RPS8, RPS9, RPSA, RTN1,
RTN3, RUNDC3A, RUSC2, S100A8, S100A9, SACM1L, SAT1, SCRG1, SEC31B, SEC61G, SERPINA3, SH3GL2, SHANK3, SHC3, SHTN1, SLC12A5, SLC35E2B, SLC38A2, SLC5A3, SLCO4A1, SLIRP, SNAP91, SNPH, SNURF, SOWAHA,
SPP1, SRGN, SRP14, STMN2, STMN4, STOM, SYNPR, TBC1D14, TCEAL9, TCP1, TDP2, TEX2, TMBIM1, TMSB10, TMSB4X, TNFRSF1A, TOMM7, TPRG1L, TPT1, TSPAN13, TSPYL4, TUBB, TXNIP, UCHL1, UGP2,
VEGFA, VSIG4, WAC, WDR45B, WIF1, YPEL5, ZNF106

Down-regulated or lower (268):
CMTM5, HPCA, BEX5, TUBB3, CLDND1, CYB5R3, SERINC1, CYSTM1, BASP1, MAL, NDUFC2, CS, MEST, GPR37, RFPL1S, ACTB, PCYOX1L, HNRNPK, CRYM, CIRBP, TMA7, RPL27, SNN, CHCHD10, TF,
EPB41L3, UQCRC1, ATP6V0E2, PRODH, CAPNS1, EMC4, AHCYL1, SCHIP1, MAP1LC3A, PRDX6, CPLX1, NRN1, OCIAD1, PSME1, SDC4, PPP3CA, ATP5MK, ETNPPL, CNP, AGT, HDHD2, APP, APCDD1, RASGRP1, NAP1L3,
ATP1B2, PTGDS, SNAP25, CWC15, ENPP2, NDUFS5, NRGN, TUBA1A, GAPDH, PPP1R1B, LGALS1, PAQR8, PFN2, S100A1, ACTR1B, ATP1A2, ATL1, PTPRZ1, ATP5F1B, SLC25A3, CST3, RTL8C, GABBR1, HLA-A, COX5B,
CKB, TSPYL2, GNG5, UBC, ATP5PB, TUBB2A, OMG, TUBB4A, PPT1, ATP5F1A, SV2A, CCDC92, ADGRB2, CLIP3, RHOBTB3, ATP6V1D, EGR1, PAPSS1, ANKRD36B, TTYH1, ALDH1A1, SLC25A5, MT-ND6, MDH1, PPDPF,
SNX3, RPH3A, PHYHIP, C18orf32, COX6B1, PCSK1, NEUROD6, TP53INP2, R3HDM2, GPM6B, NDRG4, UBE2NL, SPOCK1, SMIM10L2B, NME1, ZFYVE21, ACTN4, YWHAG, HEPACAM, QNG1, PVALB, ITM2C, NRCAM, H3-3B, LDHB,
RPL10A, NDFIP1, BEX4, NARS1, UBE2E3, CTSH, SLC18B1, SCG5, SLC9A6, ACTR10, CRMP1, ZDHHC11, OPALIN, ERH, RGS4, COX8A, SGK1, CHGA, ANXA6, NDRG2, EIF4H, RCAN2, SGK3, PRR13, ENC1,
HMGN2, CLDN11, STXBP1, TRIM9, OGFRL1, SOD1, MSMO1, TMEM14C, EFHD1, COXFA4, WSB1, PRDX1, PLD3, SCG3, ALDOC, MT3, NEDD8, MARCKSL1, EPS15, SLC39A10, FXYD7, TCEAL4, CAP2, BAALC, PGF,
ATP6V1E1, DBNDD2, GJB6, GABRB1, NET1, PEBP1, CNDP1, MAL2, NME7, LMTK1, VSNL1, RPL41, MLLT11, TMT1A, ATP5F1C, SNX10, YWHAB, PLP1, OLFM1, TENM2, NUCKS1, FTO, ATP1B1, MOBP, GRM3,
LHX2, CMBL, MT-CO2, PIK3R1, PTN, NCALD, YWHAE, GDI1, NAP1L5, CCK, KLK6, BEX2, VDAC2, POLR2J, CFL1, PCDHGA12, VAMP1, SECISBP2L, ITM2A, GHITM, ATP5MC3, S100B, TUBB4B, MAPT, FEZ1,
MIR9-1HG, SRI, YWHAQ, PEG3, PTPRO, DYNLT3, SPCS1, DCLK1, GCSHP5, NPTX2, EIF1, NTRK2, INPP1, GLDN, FOLR1, OAT, CAMK1D, SST, NDUFB9, PRR11, PJA2, ATP6V1G2, BRSK1, AMER2, CARNS1,
RNASE1, NCAN, NEFL, COX6A1, PAQR6, TSPAN7, ARPP19, PINK1, ANKMY2, IGFBP7, SEPTIN7, PMP2, PGRMC1, HYOU1, QDPR, PLPP3, CHCHD2, SLC1A2

Study: GSE17612
